# CPC006 RMUGS 6H-cay10618-10.0

Organism: Homo sapiens
Source: Enrichr library LINCS L1000 Chem Pert
Set type: genes differentially expressed after treatment with a drug or compound
Resource: https://clue.io/

Up-regulated or higher (44):
ADCY2, ADH5, AMDHD2, ANGPT2, ANP32A, ARHGAP35, ARID5B, ASMTL-AS1, ASRGL1, ASS1, ATP8A2, C2CD5, CBLL1, CCL25, CCL7, CDC5L, CDHR1, CELA2B, CLDN7, CPSF6, CRY2, CSH1, CTRB2, CYP2A7, CYP2W1,
DNAH9, EPOR, FBXW10B, GABRP, GK2, GRN, GYS1, H1-6, HMOX2, IGFBP1, JUN, KIF2C, MAIP1, OLFML2B, REX1BD, RRP8, SLC27A3, SNCA, UBQLN2

Down-regulated or lower (57):
ACAA1, ADAMTS8, AP1M2, ARPC2, ATP2B3, ATP5MJ, CAPZA2, CD86, COLGALT2, CYP2C9, DICER1, DTX2, EDA2R, EPS8, HFE, HNRNPH2, IGHMBP2, IL16, INPP5B, ITGA8, ITGB3, KCNMA1, KDM4A, KIAA0509, LARP1,
LHX1, LOC440434, MLEC, MOG, MPZL1, NPAS2, NPBWR2, NPEPL1, NPRL3, NR2F6, P2RY13, PHKA1, PKLR, PLEKHH3, PMP22, PNLIPRP2, POU4F3, PRDM2, RAB11B, RARB, REEP4, RPA1, RREB1, SOX11, STK39,
SYNRG, TAPBPL, TXNRD1, WNT7A, WSB2, XK, YRDC
